Essential genes in a DBVPG1106 Saccharomyces cerevisiae strain in DBVPG1106
Saccharomyces cerevisiae, BioGRID ORCS

sgRNAs were designed using the Saccharomyces_cerevisiae_S288c reference genome but experiments were performed in strains of interest in order to compare essentiality across strains.|Experiment performed in DBVPG1106 strain

Cells: DBVPG1106 (Saccharomyces cerevisiae)
Setup: Timecourse, 5 Days
Phenotype: cell proliferation
Library: S. cerevisiae CRISPRn library (Liu, 2022) (CRISPRn, knockout, Cas9)
Format: Pool, negative selection
Genes scored: 5630
Analysis: MaGeCK
Hit criterion: Score.1 (MaGeCK Score) < 0.1 AND Score.3 (FDR) < 0.05
Study: Wang Y (2022), PMID 35482054

Hits (1487):
DIB1 SDH4 PCM1 GUA1 GON7 RFC3 CAB4 FOL2 RSM19 ATE1 ICE2 GCD2 HOM3 MOB1 VTS1 RAM2 OPY1 FIP1 SCO1 YHR020W PRP43 FAP7 UMP1 SEC24 NFS1
VRP1 KRE9 YPT1 NOP1 RPG1 PMI40 SEC23 PMT1 IMG1 CUP2 PAN1 CPP1 FLO9 SQT1 FSF1 CCR4 RIB3 MGE1 ARG4 OST4 RPL19A NOP6 QCR8 RPL9B ADK1
LYS1 PAM18 YDL022C-A PET8 SHP1 WRS1 RFT1 ESS1 MIP1 VAC17 CDC33 PRY1 LLP1 PRY2 RTG1 MRS6 NUP42 RPL39 GLN1 MEO1 SAM35 MTR4 YEH2 RSO55 MED7
HCA4 UBC6 EHD3 COX19 MLC1 SNF5 SCC4 ERG27 SEN1 RAT1 STT3 RPL32 ATP15 TSC10 POL30 DPM1 CHO1 PET122 SIC1 VMA9 CPP2 RPR2 RPL28 DBP2 MPS1
CSG2 MMP1 SEC62 EMG1 RSP5 HXT8 NUP57 EXO84 INN1 TCP1 QNS1 SAS10 RRP7 PET494 ARO1 FMN1 AIM41 VMA5 VAS1 YER152C CDC24 YDR524C-B BCS1 PRE8 VMA6
LSG1 VMA4 TVP38 GLY1 SHU1 ADH6 VMA16 PTA1 ENT4 SAR1 NBL1 BUD20 FRS2 MEC1 PDI1 EBP2 RPP1A HYP2 TAM41 CDC19 CDC34 PCP1 MMT2 TAF9 SSL1
YLL056C ZAP1 TRM112 VMA2 VPS29 FYV7 PRO3 GPI13 SMD3 SDH5 CDC16 CCT8 RSM26 PGC1 MYO2 SEN15 MRX14 LEU2 RPS27B SIT4 YGR266W BSC1 TAF6 MRX15 TAF8
KIC1 NRD1 RET3 ERO1 TFC4 ANB1 SPT15 UBC9 PUB1 SES1 RNA1 ARC35 DAL2 DBP8 ARC15 BUR2 ERV46 LPX1 CLC1 SNF12 DAM1 ERG20 PAU5 POP5 KAP104
SRV2 SPT5 CCA1 FMT1 CCT5 CDC48 QRI1 URA1 USE1 MGM101 NHP2 CWC25 ARO2 RPL42A UBX2 MTR3 NUT2 MRPL23 NAG1 HAP3 RPS25A PRP21 UTP7 ERB1 AUR1
SPC110 PRP5 RIB5 ATP17 RPO26 HER2 PWP2 PFY1 NCE103 CDC23 DCV1 BXI1 GRC3 ATM1 EGO2 PTC4 GDH1 SNU13 CWH41 RPC19 GMC2 RAP1 UBP10 MRPL10 CST6
LUC7 DFR1 MIA40 PCC1 PRE7 SAS4 PAC1 SNM1 GNA1 CYS4 HSK3 RPC40 TSR4 NOP58 SWC5 NOC4 PHO23 CDC3 NOC2 OPY2 CTI6 UTP15 RRP46 MET12 GPI8
HMO1 YSC84 DSN1 QDR3 QRI5 RPS14A CTK1 RPB8 SLD7 RNA15 YER039C-A GPI19 GAS2 SSS1 SCD5 DHR2 CDC42 YCL048W-A BCD1 TRZ1 SSC1 RPB11 AIM6 MMM1 BFR2
SOF1 CPD1 GSH1 MIR1 RHO3 NBP1 RPN10 COA1 TPD3 RPN1 MRPL37 MAK5 DOC1 SRP72 MMF1 SDH8 NUD1 RRP17 YFL040W HSP10 EDE1 SSL2 UTP11 PUP2 NUP170
SCM3 VPH1 SNT1 SUR1 ACL4 SEC13 PIB2 ATP2 HPA3 RMP1 GPA1 FMP32 EXG1 PUF3 SEC63 ILV1 SLN1 YME1 TIM12 TAE1 ERG12 BSD2 ATP10 BET2 RBG2
ACO2 RPT5 RPS28B DED1 FCP1 TIM8 CGR1 SEC65 PET123 SGE1 SEC11 RPP0 PHO85 RPS19B EDC1 HUA1 IPP1 COX14 GET2 RPP2B ILV3 MRPS28 HEM3 MTG2 GND1
PRE2 APC11 YFR057W CNM67 SMC2 TAF14 PAF1 GAL7 POL12 MSC1 NOP14 PEP12 CUS1 MCM4 RPC82 RPL33B IFM1 UTP13 AQY2 PSE1 ARP5 CYC3 THI3 GIS2 HAC1
NPL3 NOP15 HVG1 OPI3 ISC1 POP1 VMA11 RPL5 TYS1 NUP49 BRL1 ALR2 SAH1 MRPL20 URB2 CKB2 PGK1 ARP1 ERG2 QCR7 CCP1 RSC9 ATP1 SGT1 PEF1
TRS20 NUP1 GBP2 MED11 ENO1 CNN1 MRPL28 TUB4 SAP155 IGD1 ADY2 MCD4 FUM1 SGD1 SOG2 TPS1 MRE11 FLX1 GAR1 PIS1 RIO1 MIM2 SMX3 KIN2 EEB1
YKR041W TFG1 GEP5 MRS2 TNA1 TRM11 HTB1 RPC10 FKS1 EMP47 ACL1 PRP22 MSY1 COQ10 ARA2 CBK1 SDA1 SPT7 SCC2 YKR075C EGD2 HRR25 PRO1 MLO1 LDB7
DYN2 GCD14 SIP2 COP1 HTS1 SPC105 KRE2 NUP116 STL1 KRR1 GRX2 VMA22 NAB2 COR1 ALG13 SCH9 PIM1 GLE1 COT1 TKL1 MRPL16 YFL012W MRM1 BCY1 NKP2
YIP1 ARC40 PEA2 UTH1 KRI1 LEU1 KEX2 CCT6 GTR1 HTA2 LYS12 GEA2 URB1 PDA1 URA4 PRP39 RPS2 TEM1 PHO91 PRE9 RET2 VPS4 ORC2 RHO5 KGD4
BET1 HTZ1 HAP4 UTR5 THP1 ZUO1 KIP1 MRPL51 SEC7 TIM54 SEC17 STE50 FYV5 MAK16 PRE6 MOT2 NOG1 PUF2 GWT1 YBL081W PHO4 DIA4 BRR6 RPL15A ZIM17
KRE1 ROT1 GCD1 RPL43B LCB1 UFE1 HEM13 STB5 TUF1 SNA2 NPL4 PET9 TRM2 RIM1 KEG1 RRP9 ESA1 VAM7 LRG1 LAS1 RIO2 KRS1 YLR162W YIL165C CNS1
RRN3 YBL055C AIM3 CDC6 MTR2 CLP1 YSF3 SUI1 SLS1 SUB2 SEC31 MRN1 SRM1 SDO1 HPR1 ILT1 LST8 PRP3 PZF1 TIM17 RPN11 TUB1 NAR1 ERF2 RPS22B
IES3 TIF3 PMS1 YNG1 DBP6 CWC2 TFC1 CYC8 THI21 KTR6 DBF2 PCA1 AGP1 RTC1 RAD53 RPN2 RTC6 RPE1 TAD2 SWI3 RER2 KTR3 ATP19 KRE33 ARC1
MRPS16 TED1 CDC21 FPS1 SPT10 OST3 MRP20 VPS24 ATP4 DHH1 PGA2 BBP1 CYT1 URA6 SPA2 MRPL49 MAS2 GYP6 UFD1 RPS20 SSZ1 YRB2 NIF3 RSM10 YHC1
YPR196W PRP2 TGL4 RRP45 ADE6 TDA1 SRL1 BOL3 MIC12 REG1 GLE2 SMP3 ITR1 SSU72 SPC25 PKR1 NSP1 OGG1 UBA1 GPI11 SEC1 LEU3 IMP3 AAR2 SLD5
GOS1 ILS1 RPS7A CAF40 STI1 RNR2 RFC1 NBP35 DPB2 SSE1 RBA50 TRP2 SUA5 UTP18 NIP1 RPA190 YNL018C NAM8 SWC4 SMD1 PBN1 UBP7 PGI1 MRPL9 GCV2
PST2 VVS1 RPL21A YOL036W MRP7 SNF7 VPS34 ERG13 NAT3 MPS3 SKP1 MRP4 MTF2 SMM1 CNB1 PBI2 SRC1 NUS1 YRB1 OSW7 PEX4 MSK1 PUP1 TCB1 YBR219C
IMG2 RPL33A MOB2 ECO1 HAP1 UTP14 SMX2 HNM1 INP53 PTP3 RAD61 VAC7 RPT2 ERG7 LCP5 OST2 RCN2 GAT1 SNU114 CBF1 YNL195C CMD1 RTC2 SYP1 SPC34
YIL060W SAM37 GPI14 ESF2 NAS6 COX9 FMP25 RPL25 AVT2 AGP2 CUB1 RAS2 ISU2 RIX7 ESP1 PAP1 TFS1 FCF2 CBF5 MRPL32 RFC2 TRR1 PAH1 VPS51 END3
SWI4 YPT35 MUP3 STM1 YCS4 CDC31 RMD9 HSP30 BDF1 MAP1 RAD5 MSS51 PAB1 MYO1 APC1 ARP7 IPI3 CCL1 NPR2 MRPL38 ATP23 ESF1 NAB3 TSC13 WWM1
ASP1 WHI5 PAR32 POL3 SYN8 SOD2 COQ1 SHH4 GUT2 SPC29 BRN1 NUP85 RRT14 MSN5 RPL6A CDC26 YPT10 POL5 CDC9 FTR1 SMC3 SND2 SOM1 SPT20 VPS53
SNU71 NSR1 SRT1 RRP3 SLA2 RPS18B PRP19 KRE5 RRN10 MEX67 ICP55 RPC25 GTA1 PRO2 CFT1 TDA5 YNL034W RAD50 DAD4 RPN3 DNA2 DED81 YNR021W RPT3 RPS26A
ARG3 EMA19 DIM1 PDC5 BUD16 AQY3 PAU7 GRX3 BNA4 THS1 GDH3 VMA3 TAF7 TIP41 YTP1 SIP5 FRT2 RPL22A NRM1 TAH11 CPR3 YOL159C-A RDS3 PSF2 MCM6
TOM6 RPS0B GPM1 SEC22 YIF1 HES1 RRN7 MRPS12 TIM22 HAM1 KAE1 STB1 YLR030W YOL097W-A IES6 RPN6 ARP9 RIB1 RSC4 BUR6 NTE1 TUB3 KRE6 REC114 VHT1
ARP8 MDM32 POL2 GGA1 SOL1 GPI2 DYS1 YPT7 TUB2 MED8 ACS1 TFC3 INO4 PSD2 LTV1 TAF11 SFT2 VMA8 CDC27 MME1 GNP1 MIN9 FMP52 ALG1 BIR1
MGA1 EMC6 TAH1 ALG6 ELM1 SNN1 GSP1 FUI1 SMC6 YEF3 OLE1 BFA1 POP4 SFT1 MRS4 NCS6 RPL34B CDC73 ATP3 CHS2 USO1 RPS5 TOS1 KGD2 SOL3
SRB6 SOD1 OPT1 BSP1 SEC14 SMC5 NOP56 IRC25 HAP2 HRT1 MRPL15 GAL80 URA8 GSY2 SEC27 HIR1 CLN3 HHF1 RPF1 GAS3 CYS3 MDS3 CDC20 JAC1 CAP2
TFB4 RVB1 MDM1 TDP1 RFM1 TMA23 TDH2 DMO1 TOM71 YLR285C-A CDC43 YCP4 SDH3 RPL31B PIC2 DYN1 YDL144C MEI5 OKP1 NUF2 LSM7 ZRT1 AVO2 SEC18 PRE1
UTP10 CAK1 SLM3 UTP5 ARR2 SCS2 ATP14 YAH1 MET6 MRPL4 HIT1 EFM4 RPS23B HIS1 UBC4 MRP13 ALR1 PRP46 ORM2 YHL008C RPL14A RPS11B GEF1 LDB19 LYS4
SYT1 MGR3 SWI1 URA7 SYC1 PHO90 HSU1 GCD11 SUP35 TBS1 YMR027W JNM1 IPA1 GIC2 CET1 KTI11 GAS5 MSN1 GCV3 IBA57 PEX2 UBR1 MTC4 BBC1 CBP3
AHA1 RPL21B ADH3 TFA2 RSM24 ARP3 FMP16 QCR2 TAF10 ESBP6 AZF1 TPM1 ELO2 SCP160 SRP21 ECM21 YDR246W-A KNH1 CDS1 GAP1 PHO87 LGE1 VPS16 ACS2 TTI2
DAD1 RRT5 VPS30 PRM10 MET30 HSP31 YDL211C CKS1 BRX1 AMD1 RNR4 YBL028C KAP95 LEO1 HSP12 SBH1 RPC53 YCG1 YML6 GCD10 PDS5 TIF5 SNF3 MRPL11 YNL046W
FUR4 VHS1 TSA1 POP7 CCT4 AIM20 PNS1 POR1 YFR035C YIA6 NSA2 OCT1 SAC7 PIL1 HSP60 RPL20A PUP3 PIF1 GFD1 RPS22A RIB2 SLM5 MGA2 RFC5 RAV1
YPF1 ARG1 TEL2 IOC4 KEX1 YHK8 CDC40 CSR2 RPL37B TAH18 BIL1 RPS24A TFB2 MSA2 LCL2 YOR268C CAN1 FSH3 OXA1 COQ5 TIM9 ATG1 KAR1 RPT6 MRP51
SPN1 MDH2 HO FCF1 MGL2 MIC10 YLR012C YCR024C-B PDS1 ADE12 SLX5 EOS1 NUP120 REC107 COG8 HOM6 CRP1 CRM1 MRPL25 COQ4 YKE2 EFR3 FHL1 YAT1 ULP2
INO80 RSC58 RPS3 SND1 ATP16 TIF11 YAE1 SPI1 YPT11 CDC13 ZPR1 DOP1 CEM1 PFS2 PRE10 SLC1 SHE1 ARO4 ERG4 RPL26A HNT1 SDS24 RPL19B RIX1 RPB2
MET22 RAD24 SPO11 SNO1 POX1 ATG44 CDC14 AVT5 PRP18 SUC2 DRS2 EFB1 PSP1 YDL186W MRPL33 ACP1 MSG5 NUG1 RPB10 FAL1 MRPL6 DSC3 PIG1 CIK1 SPT16
BAP2 PRP8 MRPS5 MOT3 ERG10 RPB7 ERV1 TIM13 ORC6 CCT2 CAX4 SRP1 VMA13 SMC4 APC4 LSC2 SEI1 OAF1 FRS1 ELP3 RPL23B RRP4 RGD1 MRPL17 RPS30A
TRM9 CWC23 CDC39 SFP1 GEP4 ARP10 GCR1 YFR012W-A PSG1 CTF19 PDH1 DSS1 ALT1 SLX1 GCS1 NUP100 YLR358C GPI18 DIP2 SAD1 STH1 EPL1 PHA2 CDC4 TEN1
PHD1 BET4 NEW1 PPQ1 GIT1 NNT1 RPO21 PRT1 DOA4 TUP1 RPL2B RPF2 MRPL8 SWP1 PRP6 PMU1 MRX6 ACA1 RET1 NMD3 CPA1 MRF1 UTR2 DPH5 TPT1
KXD1 DAN1 POC4 SNF2 POS5 VPS17 KTD1 YFH1 PGA1 RNT1 FUS3 YNG2 DBP7 RRP12 OSW1 ENT1 PEP1 TOF1 VPS54 CTF8 PEX39 RSA3 SLT2 RED1 DAT1
STU1 NOP10 RPS12 CDC7 GCD6 CYC2 SBH2 STU2 RAD28 MTM1 NMT1 PET117 SWD2 ASC1 PTC1 SER3 RUD3 COX11 CSL4 CDC50 YPK1 BIM1 BAP3 FRD1 MSM1
RRP36 SIR2 CDC60 NOC3 MTC5 RML2 RFA2 RNR3 DFG5 GCR2 SEC10 TAF1 ASN1 CBP2 NMA2 IPT1 MSH2 KIN3 MRPL24 BAT1 GRR1 FUN14 RPS26B PCL8 ADH5
PDB1 CDC10 DIS3 SFC1 JIP5 GAL10 SWH1 THR1 RAD6 LAC1 SEC21 MCA1 TDA6 PUG1 MCH4 SKN1 DAL7 ANS1 ERG8 PGM2 PNC1 ROK1 PSF3 RPN12 STV1
MSC3 RMD8 COX5A ADO1 YGR035C HMX1 YML054C-A MMT1 COX23 PTM1 MNN5 SCS3 SWF1 GCY1 UBP14 TRS31 MRPL13 VMS1 NTF2 MRS1 CAF16 DSE3 FIS1 CCC2 ALG7
YNR071C GAS1 TAO3 MRX20 VPS27 TAF4 CYC1 MDM12 ARO7 MTC3 SEC16 HEM1 BLM10 DET1 NOP53 CPS1 DDP1 ORC3 DAL3 OLA1 ISA1 TRP5 GRH1 SHE9 REX2
TRM7 NAM2 RPB3 AME1 TIF4631 RTP1 NGR1 KCH1 SLY1 NDJ1 SLA1 UGP1 RAD52 LIP1 SPP381 DEF1 MRP1 KIN1 TPS2 REF2 PLS1 THO2 RPS29A LSB3 LDS1
ARP2 YPQ2 CIS3 UGA3 YER187W MRPL31 WHI3 EMP70 VTC1 NSA1 RPL40A TRL1
